Organism: Homo sapiens
Source: Enrichr library LINCS L1000 Chem Pert
Set type: genes differentially expressed after treatment with a drug or compound
Resource: https://clue.io/

Up-regulated or higher (45):
- PCMT1 (protein-L-isoaspartate (D-aspartate) O-methyltransferase)
- PRR14 (proline rich 14)
- OTOF (otoferlin)
- LGR5 (leucine rich repeat containing G protein-coupled receptor 5)
- CEP97 (centrosomal protein 97)
- PTPRC (protein tyrosine phosphatase receptor type C)
- ITFG2 (integrin alpha FG-GAP repeat containing 2)
- NEU2 (neuraminidase 2)
- SHC1 (SHC adaptor protein 1)
- PLA2G2E (phospholipase A2 group IIE)
- HIC2 (HIC ZBTB transcriptional repressor 2)
- HTR3A (5-hydroxytryptamine receptor 3A)
- ITIH3 (inter-alpha-trypsin inhibitor heavy chain 3)
- PTPN21 (protein tyrosine phosphatase non-receptor type 21)
- APOA1 (apolipoprotein A1)
- PUF60 (poly(U) binding splicing factor 60)
- CD4 (CD4 molecule)
- PATJ (PATJ crumbs cell polarity complex component)
- ITIH4 (inter-alpha-trypsin inhibitor heavy chain 4)
- COCH (cochlin)
- DBI (diazepam binding inhibitor, acyl-CoA binding protein)
- KLHL27 (kelch like family member 27)
- CEP290 (centrosomal protein 290)
- IPPK (inositol-pentakisphosphate 2-kinase)
- ABCC8 (ATP binding cassette subfamily C member 8)
- SPICE1 (spindle and centriole associated protein 1)
- PPIL2 (peptidylprolyl isomerase like 2)
- AAGAB (alpha and gamma adaptin binding protein)
- NOL7 (nucleolar protein 7)
- GRK6 (G protein-coupled receptor kinase 6)
- NR0B1 (nuclear receptor subfamily 0 group B member 1)
- MGRN1 (mahogunin ring finger 1)
- GNAT1 (G protein subunit alpha transducin 1)
- DR1 (down-regulator of transcription 1)
- OGFOD1 (2-oxoglutarate and iron dependent oxygenase domain containing 1)
- DPT (dermatopontin)
- KNOP1 (lysine rich nucleolar protein 1)
- WFDC8 (WAP four-disulfide core domain 8)
- NPR2 (natriuretic peptide receptor 2)
- LDHC (lactate dehydrogenase C)
- CASQ1 (calsequestrin 1)
- NPAS1 (neuronal PAS domain protein 1)
- CDH17 (cadherin 17)
- NUBP2 (NUBP iron-sulfur cluster assembly factor 2, cytosolic)
- ANAPC5 (anaphase promoting complex subunit 5)

Down-regulated or lower (122):
- ZMIZ1 (zinc finger MIZ-type containing 1)
- OGT (O-linked N-acetylglucosamine (GlcNAc) transferase)
- CERS4 (ceramide synthase 4)
- CAMSAP1 (calmodulin regulated spectrin associated protein 1)
- C6orf62 (chromosome 6 open reading frame 62)
- EML3 (EMAP like 3)
- EMX1 (empty spiracles homeobox 1)
- STAT5B (signal transducer and activator of transcription 5B)
- CIAO3 (cytosolic iron-sulfur assembly component 3)
- CNNM3 (cyclin and CBS domain divalent metal cation transport mediator 3)
- CD8B (CD8 subunit beta)
- LAIR1 (leukocyte associated immunoglobulin like receptor 1)
- ADAM22 (ADAM metallopeptidase domain 22)
- CDC27 (cell division cycle 27)
- GJA4 (gap junction protein alpha 4)
- PKLR (pyruvate kinase L/R)
- APOL5 (apolipoprotein L5)
- ATP2B2 (ATPase plasma membrane Ca2+ transporting 2)
- RAB27A (RAB27A, member RAS oncogene family)
- PCK2 (phosphoenolpyruvate carboxykinase 2, mitochondrial)
- CILP (cartilage intermediate layer protein)
- ABCD3 (ATP binding cassette subfamily D member 3)
- CLSTN1 (calsyntenin 1)
- LOC644450
- EVL (Enah/Vasp-like)
- RREB1 (ras responsive element binding protein 1)
- CD8A (CD8 subunit alpha)
- TMEM230 (transmembrane protein 230)
- CDKN2AIP (CDKN2A interacting protein)
- CSTF1 (cleavage stimulation factor subunit 1)
- CCHCR1 (coiled-coil alpha-helical rod protein 1)
- BRCA2 (BRCA2 DNA repair associated)
- DUSP4 (dual specificity phosphatase 4)
- STUB1 (STIP1 homology and U-box containing protein 1)
- ATP2A3 (ATPase sarcoplasmic/endoplasmic reticulum Ca2+ transporting 3)
- MAP4K5 (mitogen-activated protein kinase kinase kinase kinase 5)
- H2BC12 (H2B clustered histone 12)
- PREPL (prolyl endopeptidase like)
- APOD (apolipoprotein D)
- PRB1 (proline rich protein BstNI subfamily 1)
- DHRS2 (dehydrogenase/reductase 2)
- MNAT1 (MNAT1 component of CDK activating kinase)
- CETN3 (centrin 3)
- ATP6V0C (ATPase H+ transporting V0 subunit c)
- ATXN7L1 (ataxin 7 like 1)
- NUMA1 (nuclear mitotic apparatus protein 1)
- BAZ1B (bromodomain adjacent to zinc finger domain 1B)
- SMARCA4 (SWI/SNF related BAF chromatin remodeling complex subunit ATPase 4)
- APMAP (adipocyte plasma membrane associated protein)
- BMAL1 (basic helix-loop-helix ARNT like 1)
- ABHD2 (abhydrolase domain containing 2, acylglycerol lipase)
- IFT81 (intraflagellar transport 81)
- ASB4 (ankyrin repeat and SOCS box containing 4)
- PPP1R14B (protein phosphatase 1 regulatory inhibitor subunit 14B)
- CD163 (CD163 molecule)
- HOOK1 (hook microtubule tethering protein 1)
- HS2ST1 (heparan sulfate 2-O-sulfotransferase 1)
- LGALS3BP (galectin 3 binding protein)
- YKT6 (YKT6 vesicular SNARE protein)
- ANXA11 (annexin A11)
- RPA1 (replication protein A1)
- CGREF1 (cell growth regulator with EF-hand domain 1)
- CDC14B (cell division cycle 14B)
- RAI14 (retinoic acid induced 14)
- CHN2 (chimerin 2)
- COLGALT2 (collagen beta(1-O)galactosyltransferase 2)
- VPS28 (VPS28 subunit of ESCRT-I)
- CEP83 (centrosomal protein 83)
- OPLAH (5-oxoprolinase, ATP-hydrolysing)
- CALY (calcyon neuron specific vesicular protein)
- VAMP3 (vesicle associated membrane protein 3)
- ATP5ME (ATP synthase membrane subunit e)
- PIN1 (peptidylprolyl cis/trans isomerase, NIMA-interacting 1)
- COASY (Coenzyme A synthase)
- NUP133 (nucleoporin 133)
- CPLANE1 (ciliogenesis and planar polarity effector complex subunit 1)
- IL6ST (interleukin 6 cytokine family signal transducer)
- ERAP1 (endoplasmic reticulum aminopeptidase 1)
- MAPK14 (mitogen-activated protein kinase 14)
- ASH1L (ASH1 like histone lysine methyltransferase)
- CD320 (CD320 molecule)
- CREB3L1 (cAMP responsive element binding protein 3 like 1)
- CELF2 (CUGBP Elav-like family member 2)
- DNM1 (dynamin 1)
- DFFA (DNA fragmentation factor subunit alpha)
- BBS4 (Bardet-Biedl syndrome 4)
- ACTG1 (actin gamma 1)
- HLA-DRA (major histocompatibility complex, class II, DR alpha)
- LHX1 (LIM homeobox 1)
- H2AC11 (H2A clustered histone 11)
- DOCK6 (dedicator of cytokinesis 6)
- TPD52L2 (TPD52 like 2)
- FFAR2 (free fatty acid receptor 2)
- CXCL9 (C-X-C motif chemokine ligand 9)
- CBLB (Cbl proto-oncogene B)
- SKIC8 (SKI8 subunit of superkiller complex)
- GNG5 (G protein subunit gamma 5)
- ASGR2 (asialoglycoprotein receptor 2)
- ZDHHC6 (zDHHC palmitoyltransferase 6)
- BMP7 (bone morphogenetic protein 7)
- GRN (granulin precursor)
- CASP2 (caspase 2)
- EMC7 (ER membrane protein complex subunit 7)
- BBS7 (Bardet-Biedl syndrome 7)
- BTD (biotinidase)
- BNC2 (basonuclin zinc finger protein 2)
- FUBP1 (far upstream element binding protein 1)
- SYNGR3 (synaptogyrin 3)
- CEP135 (centrosomal protein 135)
- RSRP1 (arginine and serine rich protein 1)
- PHKB (phosphorylase kinase regulatory subunit beta)
- CDC23 (cell division cycle 23)
- ZNF862 (zinc finger protein 862)
- GDNF (glial cell derived neurotrophic factor)
- CXCR1 (C-X-C motif chemokine receptor 1)
- PGRMC1 (progesterone receptor membrane component 1)
- CYP2A6 (cytochrome P450 family 2 subfamily A member 6)
- MRPS16 (mitochondrial ribosomal protein S16)
- APOC4 (apolipoprotein C4)
- ADAM3A (ADAM metallopeptidase domain 3A (pseudogene))
- TICAM1 (TIR domain containing adaptor molecule 1)
- COQ8A (coenzyme Q8A)

Gene list: CPC014 PHH 24H-g5797-10.0
